Posaconazole_A-427
Homo sapiens, Harmonizome dataset Tahoe Therapeutics Tahoe 100M Perturbation Atlas

Posaconazole perturbation in A-427 cell line (Tahoe Therapeutics)

Set type: drug perturbation
Association: gene-drug perturbation associations by differential expression of gene following drug perturbation
Measurement: gene expression by RNA-seq

Increased expression (100):
TENM3, PCBP2, ERBB4, EEF2, ERRFI1, DST, HNRNPA1, HNRNPA2B1, MED13L, CCNL1, USP9X, USP34, PUM2, BIRC6, MDM2, RPL23, EPHA6, PABPC1, AXIN2, HSP90AB1, KDM3A, HSPA9, EIF4G1, PPP6R3, ZBTB20,
RAB6A, EEF1A1, WNK1, PDK4, CPOX, NEK7, HNRNPH1, NBAS, TBK1, TBL1XR1, GASK1B, NIPBL, TNRC6A, TMSB10, CDK19, SRRM2, IGF2BP3, CRISPLD1, KLHL24, NPM1, PIK3CA, AKT3, ARRDC3, GSK3B, SMYD3,
ADAM17, EGLN1, KDM6A, EIF4B, BCAS3, HDAC9, CXADR, KMT2E, PRR16, YEATS2, AKAP9, PGK1, RAD51B, PHC3, XPO1, MTHFD2, ARHGAP12, PLEKHA5, TFG, ZNF292, TPM3, ELF2, POLR2A, MGAT4C, MLLT10,
CEP192, CEP70, SPTBN1, EIF4A2, RPL3, SYT1, MSI2, ANXA1, YES1, TNPO1, PICALM, KMT2C, SBNO1, LPIN2, NCOR1, UBA6, BRWD1, P4HA1, PCNX1, CAMTA1, PSME4, DNAJC13, OGA, FRYL, RICTOR

Decreased expression (100):
- VIM (vimentin)
- GAPDH (glyceraldehyde-3-phosphate dehydrogenase)
- SEMA3A (semaphorin 3A)
- ACTG1 (actin gamma 1)
- SERPINB2 (serpin family B member 2)
- TPT1 (tumor protein, translationally-controlled 1)
- HSP90B1 (heat shock protein 90 beta family member 1)
- HMGA2 (high mobility group AT-hook 2)
- HSP90AA1 (heat shock protein 90 alpha family class A member 1)
- CUBN (cubilin)
- PCDH7 (protocadherin 7)
- EHBP1 (EH domain binding protein 1)
- BIRC3 (baculoviral IAP repeat containing 3)
- ZNF804A (zinc finger protein 804A)
- PTMA (prothymosin alpha)
- SMURF2 (SMAD specific E3 ubiquitin protein ligase 2)
- RASAL2 (RAS protein activator like 2)
- HSPA5 (heat shock protein family A (Hsp70) member 5)
- DLC1 (DLC1 Rho GTPase activating protein)
- IFIH1 (interferon induced with helicase C domain 1)
- ANKRD12 (ankyrin repeat domain 12)
- SEMA3C (semaphorin 3C)
- VDAC1 (voltage dependent anion channel 1)
- LOC102724023 (glutamine amidotransferase class 1 domain containing 3B)
- CLDN1 (claudin 1)
- MYL12B (myosin light chain 12B)
- RIMS2 (regulating synaptic membrane exocytosis 2)
- ASPH (aspartate beta-hydroxylase)
- SRGAP1 (SLIT-ROBO Rho GTPase activating protein 1)
- EIF4G3 (eukaryotic translation initiation factor 4 gamma 3)
- ITGA2 (integrin subunit alpha 2)
- PDE4D (phosphodiesterase 4D)
- NAV3 (neuron navigator 3)
- CCND1 (cyclin D1)
- TUBA1B (tubulin alpha 1b)
- S100A6 (S100 calcium binding protein A6)
- MKI67 (marker of proliferation Ki-67)
- JMJD1C (jumonji domain containing 1C)
- NHSL1 (NHS like 1)
- BCHE (butyrylcholinesterase)
- EDN1 (endothelin 1)
- GNB1 (G protein subunit beta 1)
- MYL12A (myosin light chain 12A)
- MARCHF4 (membrane associated ring-CH-type finger 4)
- AHNAK (AHNAK nucleoprotein)
- RTN4 (reticulon 4)
- STARD4 (StAR related lipid transfer domain containing 4)
- CEP112 (centrosomal protein 112)
- MTAP (methylthioadenosine phosphorylase)
- TMEM41B (transmembrane protein 41B)
- ITGBL1 (integrin subunit beta like 1)
- CANX (calnexin)
- NLGN1 (neuroligin 1)
- L3MBTL4 (L3MBTL histone methyl-lysine binding protein 4)
- PITPNC1 (phosphatidylinositol transfer protein cytoplasmic 1)
- GNAS (GNAS complex locus)
- TEAD1 (TEA domain transcription factor 1)
- NABP1 (nucleic acid binding protein 1)
- TM4SF1 (transmembrane 4 L six family member 1)
- VTI1A (vesicle transport through interaction with t-SNAREs 1A)
- TFPI (tissue factor pathway inhibitor)
- MYPN (myopalladin)
- BRI3BP (BRI3 binding protein)
- HMGB1 (high mobility group box 1)
- AKAP12 (A-kinase anchoring protein 12)
- HSPD1 (heat shock protein family D (Hsp60) member 1)
- PSMD14 (proteasome 26S subunit, non-ATPase 14)
- CSMD3 (CUB and Sushi multiple domains 3)
- S100A10 (S100 calcium binding protein A10)
- KHDRBS1 (KH RNA binding domain containing, signal transduction associated 1)
- CAVIN1 (caveolae associated protein 1)
- PA2G4 (proliferation-associated 2G4)
- RPS27A (ribosomal protein S27a)
- BIRC2 (baculoviral IAP repeat containing 2)
- KLF6 (KLF transcription factor 6)
- CMIP (c-Maf inducing protein)
- CUX1 (cut like homeobox 1)
- TRMT112 (tRNA methyltransferase activator subunit 11-2)
- CTNNA1 (catenin alpha 1)
- TPM4 (tropomyosin 4)
- YWHAB (tyrosine 3-monooxygenase/tryptophan 5-monooxygenase activation protein beta)
- RABGAP1L (RAB GTPase activating protein 1 like)
- CMSS1 (cms1 ribosomal small subunit homolog)
- FGFR1 (fibroblast growth factor receptor 1)
- SMC4 (structural maintenance of chromosomes 4)
- LMO7 (LIM domain 7)
- CHCHD2 (coiled-coil-helix-coiled-coil-helix domain containing 2)
- RPS24 (ribosomal protein S24)
- BPTF (bromodomain PHD finger transcription factor)
- GCG (glucagon)
- RPS6 (ribosomal protein S6)
- EGR1 (early growth response 1)
- R3HDM2 (R3H domain containing 2)
- PRIM2 (DNA primase subunit 2)
- RPL38 (ribosomal protein L38)
- ALDH1A1 (aldehyde dehydrogenase 1 family member A1)
- SLC38A1 (solute carrier family 38 member 1)
- TBCA (tubulin folding cofactor A)
- BRCA1 (BRCA1 DNA repair associated)
- DNAH14 (dynein axonemal heavy chain 14)
